Organism: Homo sapiens
Source: Harmonizome dataset LINCS L1000 CMAP Signatures of Differentially Expressed Genes for Small Molecules
Set type: small molecule perturbation
Association: gene-small molecule associations by differential expression of gene following small molecule perturbation
Measurement: gene expression by L1000 assay

Increased expression (48):
PSD3, RASA1, GPX3, EFNB2, JADE2, IL6ST, TM4SF1, NRIP1, SESN1, PTX3, GPRC5A, CDC42, CLIC1, CNPY3, MX1, PELI1, CTSZ, NINJ2, ZMAT3, BAX, KLK6, ZNF586, ACBD3, MYO6, CDKN1A,
JUND, LXN, ZNF91, FOXG1, MELK, 1060P11.3, RPS27L, KRT14, SOX9, G0S2, EREG, TACSTD2, SLC2A1, TM9SF2, SC5D, TNFRSF10B, AREG, KRT6B, AMIGO2, TIMP1, TIGAR, RNASE1, OSBPL3

Decreased expression (39):
ADGRG2, ADH1B, ADH1C, AKR1B10, ALAS1, AOX1, ASS1, CA2, CCL5, CEBPA, COL15A1, CRABP1, DCXR, DLX2, DMD, FMO3, GJA1, GRWD1, HBB, IGHM, IGKC, KIF20A, KRCC1, MATN2, MMP12,
MYBL1, NRN1, PRKACB, PTGER4, RARRES2, RNH1, S100A8, SERPINB2, SKP2, SNX7, TMEM47, TRD, TXNL4B, WNT5A

Set: BRD-K83963101_MLN-8054_HEPG2_24_h_1.11_um
